Gene list: BRD-K50387473_-666_HEPG2_6.0_h_10.0_um
Species: Homo sapiens
Database: Harmonizome dataset LINCS L1000 CMAP Signatures of Differentially Expressed Genes for Small Molecules
Set type: small molecule perturbation
Association: gene-small molecule associations by differential expression of gene following small molecule perturbation
Measurement: gene expression by L1000 assay

Increased expression (63):
H2BC12L FAM117A SPTAN1 H2BC5 ZFAND5 STX1A SPINT2 TGM2 IGFBP2 H2BC12 RAB4A PKP2 FLNA TUBA1A YBX1 CTR9 SPINK2 DNAJC6 G6PD VIM CA1 OGA BASP1 TRIB2 GSDMB
DNAJB9 UCHL1 OPN3 CHGB TXNIP SCML1 CALM1 YWHAZ MPDZ GALC RNF167 GULP1 CES1 H2BC7 SGCB BRD2 LEPR HERPUD1 FBXO21 1060P11.3 TMED2 TUBA4A CCNL1 MYO1B PALLD
CANX CREG1 RBBP6 IGHM L1CAM ADH1B UBE2S SAT1 CD81 GRN CITED2 SCPEP1 SLC15A2

Decreased expression (65):
- CALB1 (calbindin 1)
- GPR171 (G protein-coupled receptor 171)
- KRT23 (keratin 23)
- HS2ST1 (heparan sulfate 2-O-sulfotransferase 1)
- KCNJ15 (potassium inwardly rectifying channel subfamily J member 15)
- HMOX1 (heme oxygenase 1)
- TM4SF1 (transmembrane 4 L six family member 1)
- HOPX (HOP homeobox)
- PSPH (phosphoserine phosphatase)
- S100P (S100 calcium binding protein P)
- CRIP1 (cysteine rich protein 1)
- RHOBTB3 (Rho related BTB domain containing 3)
- ATF3 (activating transcription factor 3)
- SPRR1A (small proline rich protein 1A)
- SRC (SRC proto-oncogene, non-receptor tyrosine kinase)
- FHL2 (four and a half LIM domains 2)
- ICAM2 (intercellular adhesion molecule 2)
- PCP4 (Purkinje cell protein 4)
- HDDC2 (HD domain containing 2)
- SPARC (secreted protein acidic and cysteine rich)
- PSCA (prostate stem cell antigen)
- GLTP (glycolipid transfer protein)
- IL1R2 (interleukin 1 receptor type 2)
- LRRC15 (leucine rich repeat containing 15)
- CEACAM5 (CEA cell adhesion molecule 5)
- AFP (alpha fetoprotein)
- CHST15 (carbohydrate sulfotransferase 15)
- NUPR1 (nuclear protein 1, transcriptional regulator)
- TGFBR2 (transforming growth factor beta receptor 2)
- LOX (lysyl oxidase)
- LMO3 (LIM domain only 3)
- ANXA7 (annexin A7)
- ECM1 (extracellular matrix protein 1)
- ABLIM1 (actin binding LIM protein 1)
- PDGFC (platelet derived growth factor C)
- SCEL (sciellin)
- GBP1 (guanylate binding protein 1)
- PPP2R3C (protein phosphatase 2 regulatory subunit B''gamma)
- CLDN4 (claudin 4)
- PLAC8 (placenta associated 8)
- RAB15 (RAB15, member RAS oncogene family)
- EMG1 (EMG1 N1-specific pseudouridine methyltransferase)
- CXCL3 (C-X-C motif chemokine ligand 3)
- ID1 (inhibitor of DNA binding 1)
- MSLN (mesothelin)
- LYZ (lysozyme)
- DRAM1 (DNA damage regulated autophagy modulator 1)
- SORBS3 (sorbin and SH3 domain containing 3)
- TF (transferrin)
- SCUBE2 (signal peptide, CUB domain and EGF like domain containing 2)
- PDGFA (platelet derived growth factor subunit A)
- SLC39A14 (solute carrier family 39 member 14)
- SORD (sorbitol dehydrogenase)
- EMP1 (epithelial membrane protein 1)
- CD55 (CD55 molecule (Cromer blood group))
- DUSP22 (dual specificity phosphatase 22)
- PARP2 (poly(ADP-ribose) polymerase 2)
- PHLDA1 (pleckstrin homology like domain family A member 1)
- ELP1 (elongator acetyltransferase complex subunit 1)
- F5 (coagulation factor V)
- FGFR3 (fibroblast growth factor receptor 3)
- EVI2A (ecotropic viral integration site 2A)
- GPRC5A (G protein-coupled receptor class C group 5 member A)
- KCNJ16 (potassium inwardly rectifying channel subfamily J member 16)
- ZMAT3 (zinc finger matrin-type 3)
